Organism: Homo sapiens
Source: Harmonizome dataset LINCS L1000 CMAP Signatures of Differentially Expressed Genes for Small Molecules
Set type: small molecule perturbation
Association: gene-small molecule associations by differential expression of gene following small molecule perturbation
Measurement: gene expression by L1000 assay

Increased expression (88):
- 1060P11.3
- AARS1 (alanyl-tRNA synthetase 1)
- AGR2 (anterior gradient 2, protein disulphide isomerase family member)
- AKR1C1 (aldo-keto reductase family 1 member C1)
- AKR1C2 (aldo-keto reductase family 1 member C2)
- ALDH3A1 (aldehyde dehydrogenase 3 family member A1)
- ANXA6 (annexin A6)
- ARL1 (ARF like GTPase 1)
- BAG3 (BAG cochaperone 3)
- CANX (calnexin)
- CAPN6 (calpain 6)
- CD99 (CD99 molecule (Xg blood group))
- CDK2AP2 (cyclin dependent kinase 2 associated protein 2)
- CETN2 (centrin 2)
- CLDN10 (claudin 10)
- COBLL1 (cordon-bleu WH2 repeat protein like 1)
- CREB3L2 (cAMP responsive element binding protein 3 like 2)
- CRELD2 (CRELD disulfide isomerase 2)
- DAPK1 (death associated protein kinase 1)
- DDIT3 (DNA damage inducible transcript 3)
- DDIT4 (DNA damage inducible transcript 4)
- DERL2 (derlin 2)
- DNAJB1 (DnaJ heat shock protein family (Hsp40) member B1)
- DNAJB2 (DnaJ heat shock protein family (Hsp40) member B2)
- DNAJB4 (DnaJ heat shock protein family (Hsp40) member B4)
- DNAJB9 (DnaJ heat shock protein family (Hsp40) member B9)
- EDEM1 (ER degradation enhancing alpha-mannosidase like protein 1)
- EFEMP1 (EGF-like fibulin extracellular matrix protein 1)
- EGFL6 (EGF like domain multiple 6)
- ERP44 (endoplasmic reticulum protein 44)
- FICD (FIC domain protein adenylyltransferase)
- FKBP11 (FKBP prolyl isomerase 11)
- FN1 (fibronectin 1)
- FZD2 (frizzled class receptor 2)
- GFPT1 (glutamine--fructose-6-phosphate transaminase 1)
- GLRX (glutaredoxin)
- GMPPB (GDP-mannose pyrophosphorylase B)
- GSTA1 (glutathione S-transferase alpha 1)
- H2BC8 (H2B clustered histone 8)
- HERPUD1 (homocysteine inducible ER protein with ubiquitin like domain 1)
- HSP90B1 (heat shock protein 90 beta family member 1)
- HSPA13 (heat shock protein family A (Hsp70) member 13)
- HSPA1A (heat shock protein family A (Hsp70) member 1A)
- HSPA5 (heat shock protein family A (Hsp70) member 5)
- HSPA6 (heat shock protein family A (Hsp70) member 6)
- HSPA8 (heat shock protein family A (Hsp70) member 8)
- HSPB1 (heat shock protein family B (small) member 1)
- HSPH1 (heat shock protein family H (Hsp110) member 1)
- IGKV1-5 (immunoglobulin kappa variable 1-5)
- IGKV4-1 (immunoglobulin kappa variable 4-1)
- IGLJ3 (immunoglobulin lambda joining 3)
- KDELR3 (KDEL endoplasmic reticulum protein retention receptor 3)
- MANF (mesencephalic astrocyte derived neurotrophic factor)
- MBNL2 (muscleblind like splicing regulator 2)
- MSMB (microseminoprotein beta)
- NEAT1 (nuclear paraspeckle assembly transcript 1)
- NUCB2 (nucleobindin 2)
- P4HA2 (prolyl 4-hydroxylase subunit alpha 2)
- P4HB (prolyl 4-hydroxylase subunit beta)
- PCK2 (phosphoenolpyruvate carboxykinase 2, mitochondrial)
- PDIA3 (protein disulfide isomerase family A member 3)
- PDIA4 (protein disulfide isomerase family A member 4)
- PDIA6 (protein disulfide isomerase family A member 6)
- PHGDH (phosphoglycerate dehydrogenase)
- PMP22 (peripheral myelin protein 22)
- PPIB (peptidylprolyl isomerase B)
- RAD9A (RAD9 checkpoint clamp component A)
- SDF2L1 (stromal cell derived factor 2 like 1)
- SEC24D (SEC24 homolog D, COPII component)
- SEC61B (SEC61 translocon subunit beta)
- SEL1L (SEL1L adaptor subunit of SYVN1 ubiquitin ligase)
- SERP1 (stress associated endoplasmic reticulum protein 1)
- SERPINH1 (serpin family H member 1)
- SLC1A4 (solute carrier family 1 member 4)
- SLC33A1 (solute carrier family 33 member 1)
- SLC35B1 (solute carrier family 35 member B1)
- SLC7A11 (solute carrier family 7 member 11)
- SRGN (serglycin)
- STT3A (STT3 oligosaccharyltransferase complex catalytic subunit A)
- TBL1X (transducin beta like 1 X-linked)
- TFPI (tissue factor pathway inhibitor)
- TGM2 (transglutaminase 2)
- TIMP3 (TIMP metallopeptidase inhibitor 3)
- TNNT1 (troponin T1, slow skeletal type)
- TRAM1 (translocation associated membrane protein 1)
- TXNDC15 (thioredoxin domain containing 15)
- UGDH (UDP-glucose 6-dehydrogenase)
- WFS1 (wolframin ER transmembrane glycoprotein)

Decreased expression (39):
- AREG (amphiregulin)
- BMP2 (bone morphogenetic protein 2)
- CALML5 (calmodulin like 5)
- CCND1 (cyclin D1)
- CD9 (CD9 molecule)
- CTSW (cathepsin W)
- CXADR (CXADR cell adhesion molecule)
- DUSP4 (dual specificity phosphatase 4)
- EGR3 (early growth response 3)
- EREG (epiregulin)
- ETS2 (ETS proto-oncogene 2, transcription factor)
- F12 (coagulation factor XII)
- FABP1 (fatty acid binding protein 1)
- FERMT1 (FERM domain containing kindlin 1)
- FOSB (FosB proto-oncogene, AP-1 transcription factor subunit)
- GBP1 (guanylate binding protein 1)
- GBP2 (guanylate binding protein 2)
- GPM6A (glycoprotein M6A)
- HMGCS2 (3-hydroxy-3-methylglutaryl-CoA synthase 2)
- ID1 (inhibitor of DNA binding 1)
- ID4 (inhibitor of DNA binding 4)
- IER3 (immediate early response 3)
- KLF10 (KLF transcription factor 10)
- KLF4 (KLF transcription factor 4)
- KRT20 (keratin 20)
- LMNA (lamin A/C)
- MYC (MYC proto-oncogene, bHLH transcription factor)
- NR4A2 (nuclear receptor subfamily 4 group A member 2)
- PPARG (peroxisome proliferator activated receptor gamma)
- PROM1 (prominin 1)
- PRSS3 (serine protease 3)
- PTGS2 (prostaglandin-endoperoxide synthase 2)
- SATB2 (SATB homeobox 2)
- SPRY2 (sprouty RTK signaling antagonist 2)
- TCF3 (transcription factor 3)
- TFAP2B (transcription factor AP-2 beta)
- TGFB1 (transforming growth factor beta 1)
- TIPARP (TCDD inducible poly(ADP-ribose) polymerase)
- ZFP36L2 (ZFP36 like 2 zinc finger CCCH-type)

Set: BRD-K41859756_-666_HT29_6.0_h_10.0_um
